Perturbed factor: TP53 (DataSet_03_277)
Organism: Homo sapiens
Source: KnockTF
Method: differential expression after knockdown or knockout of a transcription factor or cofactor; direction is not given

Most changed genes, in the source's order (500):
IFI44L, SAMD9, PSMB8, CMPK2, IFI44, FGF13, AGR3, IFIT3, IFI27, BST2, IFIT1, PSMB9, SLITRK6, ABCA12, SCUBE2, CEACAM6, BAX, OAS2, CCDC83, DDX60, SULF1, SLC2A10, UBE2L6, PLCB4, SYBU,
LAMP3, CALCR, ELAPOR1, COL3A1, IFIT2, SHFL, HERC5, GPR137C, HMCN1, GALNT7, ARNT2, CDCA7L, PARP12, MUCL1, PCDH8, OAS1, TRANK1, DSCR8, S100P, SP110, UBE2E2, RPS11, CRISP3, SCIN, SOX9,
RTP4, ERRFI1, USP18, XAF1, MX1, NMI, H2BC4, STT3A, IFITM1, TP53, CSTA, UBE2M, OAS3, PARP9, MX2, KRT6A, CALB2, CEACAM5, KLK11, SH3BGRL, GCHFR, TIMP2, SPRR1B, CCR1, SLC16A14,
MUC1, CA2, VAV3, UGDH, TAP1, NFKBIZ, BATF2, RSAD2, MAP4K3, SRFBP1, GRB14, THOC6, RAP2C, CDH18, ISG15, GBP3, RASGRP1, RLN2, UPK3A, RSPH1, ASCL1, AGR2, APOD, FSIP1, COL4A6,
PKIB, TMEM87B, UGT2B15, SOX2, IFIT5, CSGALNACT1, CYP1B1, TRIM22, NLRC5, PKIA, ID2, GIMAP2, GNB4, COL9A3, NPY5R, ZNF516, PDIK1L, B3GALNT1, TM4SF1, FILIP1L, RIGI, MNS1, CTHRC1, CPE, ISLR2,
ASB9, JSRP1, HOMER1, H4C8, SLC16A9, OSTM1, C14orf132, CALM1, CXCL14, HDX, SERTAD3, NCKAP5, ITM2A, KLF4, EGR3, TRIM16, SLC39A7, CLSTN2, S100A16, ADCY6, PAPSS2, COBL, PLAT, TCEAL8, SLC1A1,
ZNF750, BMP5, SSC5D, DTX3L, ATP6V0A4, TMEM160, ARMCX2, MACC1, RNF166, NIPSNAP3A, PPIL4, STAT1, AREG, ST3GAL5, RDX, SAMHD1, PIBF1, CCDC191, S100A14, FZD6, DLST, FAM13C, NAT1, PCDHB14, HERC6,
HMGN5, SIDT1, BAK1, CLCN1, CCL5, MEIS1, NT5C2, CPVL, RRP9, AMIGO2, MATN4, IGF1R, NPY1R, BATF, PXDN, RIT1, NTHL1, HLA-A, DHRS3, TAP2, MAP3K14, CHAC1, SASH1, NR4A2, APOE,
FHL1, MATCAP1, TOMM22, FOS, TPSD1, MARCKS, DNAJC3, DNAJC17, RBM43, TFF3, DUSP4, PCP4, SELL, MAP2, RNF149, ADORA2B, WIPI1, EML1, FLYWCH2, SP100, ZNFX1, LSM2, CHUK, CTSH, PYGL,
ZNF793, KIF3A, PHOSPHO2, FKBP10, APBB1, DISP2, OTUD6B, KRT33A, HEY2, GLCE, IRF7, SLC46A3, MRPL54, NR2F2, TRAPPC6A, MVP, PLSCR1, UPK3B, PEX12, HINT3, HLA-C, ST6GALNAC2, MEIS2, PRDX5, RPS6KC1,
RAMP1, ACADS, HAPLN1, WDR5B, ARRDC4, QRICH2, KCNA10, LGALS3BP, NTN4, PRMT7, BBS10, GORAB, NUCB2, B3GNT8, UMODL1-AS1, IFT70B, EIF4EBP1, EIF3I, SEC24D, TFF1, ARL13B, CXCR4, PRRG1, MIA, H3-3A,
MRPL28, RGS22, DDX60L, PFKM, HLA-B, BSG, WWP1, RBM4, ONECUT3, RPN1, NELL2, NDUFV1, ZP4, H2BC11, MISO1, SLC12A5, COL19A1, GLRA3, KRT20, ARMC5, DNLZ, NOSIP, ENPP4, RAMP3, EIF2AK2,
CFAP418, ZNF658, IGFBP6, DPEP1, MYC, FUZ, SYNPO2, CTNND2, VANGL1, LOC100190986, CLSTN1, VARS1, ZNF700, GABRP, STK26, CDK5, REXO1, LILRA4, GLUL, VANGL2, CHRNG, PRRT3, MYD88, SSC4D, ALDH16A1,
PIGH, DUSP6, ERC2, AHR, FAT1, EIF5A, TIMM50, PLPP1, STX17, SERPINA1, PPP1R1B, AKAP5, NRN1, SGMS2, NCEH1, ATP8B2, STIP1, MRPL11, PBX3, HBM, H2BC17, RGS16, SAXO6, UPP1, MYLIP,
PADI3, ARL6IP4, CCPG1, CALML5, NEIL2, TMEM140, GBX2, ZNF738, NEU4, MUC16, RERG, CNOT12, SAXO1, OASL, FOXA1, FBLN2, ZNF782, SLIT2, PLEKHA7, BEX5, OSGIN1, CTSC, MRPL21, IRF2, PRICKLE2,
LYN, YKT6, CBLL1, NTSR1, TRMT112, EMILIN3, GFPT1, RBBP5, ANKRD46, SNRNP40, KRCC1, ARRDC3, LOC401052, SBK1, SDC1, MATK, TRAPPC5, FAHD1, PRMT1, LDAF1, FBXO16, APOLD1, FLNC, SORL1, ISL2,
PARP14, RPS6KA1, PHF11, GALK1, LOC100131496, FDXR, ARPC4, NUPR1, UTP20, TMEM79, SLC41A2, CDKN1B, ASL, TRIM32, H1-2, DLL1, MTA1, SMAD1, LSM12, ZNF366, TRAPPC2, MTFMT, TPPP3, PDE1A, ZNF14,
YBX2, PSMC3, MOV10, TMEM123, KRT23, PRPS2, GALNT17, IFT172, OR12D3, GPRIN3, EXOSC4, LXN, SUSD3, LCP1, RAVER1, NONO, GSDMD, MYPOP, CDC7, DAD1, SETBP1, SYCP2, SLC26A2, TMEM54, UBP1,
SLC16A1, LYSMD3, ATP8B1, SLC25A39, SLC6A18, PPIEL, TTC8, TESC, IGSF10, MSMB, WASF1, UPK2, C1orf226, EPDR1, MFSD6, C5AR1, CADPS2, DACH1, KCNN4, ANKRD34A, TRPM4, ZNF624, CHADL, KCNJ8, PRPF38B,
IFIH1, ZBTB2, CLSTN3, ECSIT, FRMPD1, H2BC21, TNFAIP3, LOXHD1, H4C11, RNFT1, SNX8, TRUB2, WASHC4, THRAP3, APRT, PLIN2, TOX2, RNF2, FNBP1L, PLEKHN1, PGBD1, SNAPIN, DRC7, A1BG, ZNF256
